Organism: Homo sapiens
Source: Harmonizome dataset CMAP Signatures of Differentially Expressed Genes for Small Molecules
Set type: small molecule perturbation
Association: gene-small molecule associations by differential expression of gene following small molecule perturbation
Measurement: gene expression by microarray

Increased expression (97):
- SAYSD1 (SAYSVFN motif domain containing 1)
- TULP2 (TUB like protein 2)
- CDCP1 (CUB domain containing protein 1)
- PCDHGC3 (protocadherin gamma subfamily C, 3)
- TAOK2 (TAO kinase 2)
- ACAA2 (acetyl-CoA acyltransferase 2)
- CASP2 (caspase 2)
- MYH2 (myosin heavy chain 2)
- HFE (homeostatic iron regulator)
- RPS4Y1 (ribosomal protein S4 Y-linked 1)
- SYNE3 (spectrin repeat containing nuclear envelope family member 3)
- ZNF384 (zinc finger protein 384)
- KCNC3 (potassium voltage-gated channel subfamily C member 3)
- PTGDS (prostaglandin D2 synthase)
- LRRC37BP1 (leucine rich repeat containing 37B pseudogene 1)
- GYPB (glycophorin B (MNS blood group))
- TEP1 (telomerase associated protein 1)
- SAG (S-antigen visual arrestin)
- SH2D2A (SH2 domain containing 2A)
- AXL (AXL receptor tyrosine kinase)
- GOLGA8A (golgin A8 family member A)
- MUC8 (mucin 8)
- TM4SF1 (transmembrane 4 L six family member 1)
- CFDP1 (chromatin remodeling protein CFDP1)
- GUCY1A2 (guanylate cyclase 1 soluble subunit alpha 2)
- ADAM22 (ADAM metallopeptidase domain 22)
- POU5F1B (POU class 5 homeobox 1B)
- COL13A1 (collagen type XIII alpha 1 chain)
- RXRB (retinoid X receptor beta)
- LSP1 (lymphocyte specific protein 1)
- KRT37 (keratin 37)
- GRIP2 (glutamate receptor interacting protein 2)
- YY2 (YY2 transcription factor)
- IL1R1 (interleukin 1 receptor type 1)
- STAT2 (signal transducer and activator of transcription 2)
- URB1 (URB1 ribosome biogenesis factor)
- SCNN1B (sodium channel epithelial 1 subunit beta)
- HAL (histidine ammonia-lyase)
- RNF125 (ring finger protein 125)
- RPS28 (ribosomal protein S28)
- CHRNA3 (cholinergic receptor nicotinic alpha 3 subunit)
- IL1R2 (interleukin 1 receptor type 2)
- ANKLE2 (ankyrin repeat and LEM domain containing 2)
- SERHL2 (serine hydrolase like 2)
- BDKRB1 (bradykinin receptor B1)
- PAK4 (p21 (RAC1) activated kinase 4)
- CDH18 (cadherin 18)
- TRPV6 (transient receptor potential cation channel subfamily V member 6)
- CASP10 (caspase 10)
- ELL2 (elongation factor for RNA polymerase II 2)
- MMP11 (matrix metallopeptidase 11)
- LCOR (ligand dependent nuclear receptor corepressor)
- CYP3A5 (cytochrome P450 family 3 subfamily A member 5)
- GBP1 (guanylate binding protein 1)
- SLC39A9 (solute carrier family 39 member 9)
- EDIL3 (EGF like and discoidin domains 3)
- AQP3 (aquaporin 3 (Gill blood group))
- VHL (von Hippel-Lindau tumor suppressor)
- ZNF391 (zinc finger protein 391)
- MIER2 (MIER family member 2)
- FLT3LG (fms related receptor tyrosine kinase 3 ligand)
- F5 (coagulation factor V)
- PDE4A (phosphodiesterase 4A)
- CNTNAP2 (contactin associated protein 2)
- KLHL25 (kelch like family member 25)
- POU2F2 (POU class 2 homeobox 2)
- CXCR4 (C-X-C motif chemokine receptor 4)
- MSR1 (macrophage scavenger receptor 1)
- SPATA6 (spermatogenesis associated 6)
- MCTP1 (multiple C2 and transmembrane domain containing 1)
- NEUROG2 (neurogenin 2)
- GH1 (growth hormone 1)
- SMARCA4 (SWI/SNF related BAF chromatin remodeling complex subunit ATPase 4)
- MTCL2 (microtubule crosslinking factor 2)
- FLNC (filamin C)
- TMEM144 (transmembrane protein 144)
- FHL1 (four and a half LIM domains 1)
- TIAL1 (TIA1 cytotoxic granule associated RNA binding protein like 1)
- NRG1 (neuregulin 1)
- ANKRD55 (ankyrin repeat domain 55)
- IRF4 (interferon regulatory factor 4)
- MGAT4C (MGAT4 family member C)
- TSC22D2 (TSC22 domain family member 2)
- EGR2 (early growth response 2)
- SRCAP (Snf2 related CREBBP activator protein)
- GOLGA2P5 (GOLGA2 pseudogene 5)
- COL14A1 (collagen type XIV alpha 1 chain)
- PCDHA3 (protocadherin alpha 3)
- DNAH7 (dynein axonemal heavy chain 7)
- TGFB2 (transforming growth factor beta 2)
- DMPK (DM1 protein kinase)
- ADAM8 (ADAM metallopeptidase domain 8)
- SIGLEC7 (sialic acid binding Ig like lectin 7)
- MED18 (mediator complex subunit 18)
- EMCN (endomucin)
- CNKSR2 (connector enhancer of kinase suppressor of Ras 2)
- NMNAT2 (nicotinamide nucleotide adenylyltransferase 2)

Decreased expression (98):
CRYBB2P1, LARP6, DLK2, NYNRIN, OVGP1, CPB1, MUC3A, BHLHE41, CLCF1, RNF208, MPP3, STARD3, PSG4, TRPM2, KRT83, RAB3A, RFPL1S, VWA1, ARHGEF3, RND1, IL1RAPL2, SNCAIP, SMPD2, KIT, TMEM53,
CD8A, MDM4, TYRP1, SLC34A2, HDAC11, THRAP3, TGFB1I1, CRY2, VIPR1, SEMA7A, CHM, ADRA2C, ITGA3, ENTREP1, CPEB3, ATG10, NT5DC3, PLEKHB1, VLDLR, CPB2, FLJ22184, TLR2, DNMT3A, CENPC, PPARG,
KIAA0319L, SULT1B1, CIRSR, DNAH17, DAGLA, ZNF532, TAS2R10, PARG, FGF23, AP1S1, PORCN, DDX54, PTPRM, HEY2, CATSPERZ, ZSWIM1, SCN1B, MINAR1, ZDHHC11, FAM76A, GABRB2, MICALL2, PLCD1, LOXL3, DSPP,
HOXC10, HERC3, TMEM158, HOXC4, PCSK7, HAAO, CAMK4, AMPD1, GADD45G, FSCN3, ACAD10, ROBO3, HTR1F, FBXO2, RPL10L, AGMAT, MFAP2, RHBG, HMOX1, PLA2G3, AOC2, CRMP1, ANKH

Gene list: metrizamide-4156
